# Genes Up-Regulated In Expression In Striatum From 6 Wk R6/2 HD Mice GSE1980

Organism: Homo sapiens
Source: Enrichr library HDSigDB Human 2021
Set type: gene signatures collected for Huntington's disease research
Resource: https://www.hdinhd.org/

Genes (36):
- SDR42E1 (short chain dehydrogenase/reductase family 42E, member 1)
- FKBP1B (FKBP prolyl isomerase 1B)
- CNTN6 (contactin 6)
- ANTKMT (adenine nucleotide translocase lysine methyltransferase)
- TMEM245 (transmembrane protein 245)
- OXLD1 (oxidoreductase like domain containing 1)
- MKRN4P (makorin ring finger protein 4, pseudogene)
- TCEAL5 (transcription elongation factor A like 5)
- SIN3B (SIN3 transcription regulator family member B)
- DPYSL4 (dihydropyrimidinase like 4)
- CCNL1 (cyclin L1)
- CDKL2 (cyclin dependent kinase like 2)
- MRPL39 (mitochondrial ribosomal protein L39)
- MSRB2 (methionine sulfoxide reductase B2)
- TNNT2 (troponin T2, cardiac type)
- LAGE3 (L antigen family member 3)
- PCBD2 (pterin-4 alpha-carbinolamine dehydratase 2)
- CWC27 (CWC27 spliceosome associated cyclophilin)
- CKS1B (CDC28 protein kinase regulatory subunit 1B)
- EBPL (EBP like)
- NAGK (N-acetylglucosamine kinase)
- RGS19 (regulator of G protein signaling 19)
- SDHAF1 (succinate dehydrogenase complex assembly factor 1)
- B9D1 (B9 domain containing 1)
- ASL (argininosuccinate lyase)
- ARL6IP4 (ARF like GTPase 6 interacting protein 4)
- MEMO1 (mediator of cell motility 1)
- MAD2L1 (mitotic arrest deficient 2 like 1)
- CREBZF (CREB/ATF bZIP transcription factor)
- MKRN1 (makorin ring finger protein 1)
- ATAD2B (ATPase family AAA domain containing 2B)
- ZSWIM7 (zinc finger SWIM-type containing 7)
- TCEAL3 (transcription elongation factor A like 3)
- LSM1 (LSM1 homolog, mRNA degradation associated)
- PIGX (phosphatidylinositol glycan anchor biosynthesis class X)
- PCDHB4 (protocadherin beta 4)

Study: GSE1980
